Organism: Homo sapiens
Source: Enrichr library LINCS L1000 Chem Pert
Set type: genes differentially expressed after treatment with a drug or compound
Resource: https://clue.io/

Up-regulated or higher (81):
- ABCA5 (ATP binding cassette subfamily A member 5)
- ABCA6 (ATP binding cassette subfamily A member 6)
- ABCE1 (ATP binding cassette subfamily E member 1)
- ABI2 (abl interactor 2)
- ABI3BP (ABI family member 3 binding protein)
- ABL1 (ABL proto-oncogene 1, non-receptor tyrosine kinase)
- ADRA1A (adrenoceptor alpha 1A)
- ANKRD12 (ankyrin repeat domain 12)
- ANXA2P1 (annexin A2 pseudogene 1)
- ANXA2P2 (annexin A2 pseudogene 2)
- APC2 (APC regulator of Wnt signaling pathway 2)
- ARHGAP28 (Rho GTPase activating protein 28)
- ASB4 (ankyrin repeat and SOCS box containing 4)
- ATP6V0E1 (ATPase H+ transporting V0 subunit e1)
- BATF (basic leucine zipper ATF-like transcription factor)
- CA12 (carbonic anhydrase 12)
- CACYBP (calcyclin binding protein)
- CASKIN2 (CASK interacting protein 2)
- CASQ2 (calsequestrin 2)
- CAST (calpastatin)
- CBFA2T2 (CBFA2/RUNX1 partner transcriptional co-repressor 2)
- CBLL1 (Cbl proto-oncogene like 1)
- CCKAR (cholecystokinin A receptor)
- CD81 (CD81 molecule)
- CDC20 (cell division cycle 20)
- CDK2 (cyclin dependent kinase 2)
- CDK4 (cyclin dependent kinase 4)
- CFAP45 (cilia and flagella associated protein 45)
- CHMP2B (charged multivesicular body protein 2B)
- CHRDL1 (chordin like 1)
- CLASP2 (cytoplasmic linker associated protein 2)
- CLCN7 (Cl-/H+ antiporter 7)
- CLN3 (CLN3 lysosomal/endosomal transmembrane protein, battenin)
- CLPX (caseinolytic mitochondrial matrix peptidase chaperone subunit X)
- CLU (clusterin)
- COL1A1 (collagen type I alpha 1 chain)
- COLGALT2 (collagen beta(1-O)galactosyltransferase 2)
- COPS8 (COP9 signalosome subunit 8)
- CR2 (complement C3d receptor 2)
- CRBN (cereblon)
- CRISP3 (cysteine rich secretory protein 3)
- CTSE (cathepsin E)
- DBI (diazepam binding inhibitor, acyl-CoA binding protein)
- DLGAP4 (DLG associated protein 4)
- DNAI2 (dynein axonemal intermediate chain 2)
- DNAJC9 (DnaJ heat shock protein family (Hsp40) member C9)
- DSG2 (desmoglein 2)
- DTL (denticleless E3 ubiquitin protein ligase adapter)
- ELP4 (elongator acetyltransferase complex subunit 4)
- EP300 (EP300 lysine acetyltransferase)
- EP400 (E1A binding protein p400)
- ERAP1 (endoplasmic reticulum aminopeptidase 1)
- FOSL1 (FOS like 1, AP-1 transcription factor subunit)
- FRMPD1 (FERM and PDZ domain containing 1)
- FRS2 (fibroblast growth factor receptor substrate 2)
- GHR (growth hormone receptor)
- GMNN (geminin DNA replication inhibitor)
- GNB5 (G protein subunit beta 5)
- HESX1 (HESX homeobox 1)
- HMGXB4 (HMG-box containing 4)
- HNRNPA3 (heterogeneous nuclear ribonucleoprotein A3)
- HSPA1L (heat shock protein family A (Hsp70) member 1 like)
- HUS1 (HUS1 checkpoint clamp component)
- IFNGR1 (interferon gamma receptor 1)
- IFT81 (intraflagellar transport 81)
- IGHM (immunoglobulin heavy constant mu)
- IGSF3 (immunoglobulin superfamily member 3)
- IL16 (interleukin 16)
- L1CAM (L1 cell adhesion molecule)
- LOXL1 (lysyl oxidase like 1)
- MSH6 (mutS homolog 6)
- NAXD (NAD(P)HX dehydratase)
- NOTCH1 (notch receptor 1)
- PAGR1 (PAXIP1 associated glutamate rich protein 1)
- PMAIP1 (phorbol-12-myristate-13-acetate-induced protein 1)
- PROS1 (protein S)
- SIRT3 (sirtuin 3)
- STK10 (serine/threonine kinase 10)
- VIPAS39 (VPS33B interacting protein, apical-basolateral polarity regulator, spe-39 homolog)
- ZC3H7B (zinc finger CCCH-type containing 7B)
- ZWINT (ZW10 interacting kinetochore protein)

Down-regulated or lower (28):
CSN1S1, DUSP4, NPC1, FDFT1, ATP5MJ, APOOL, VPS26C, CALU, ACOX1, FKBP14, NALF2, AURKA, DPP4, ADAM3A, CRY2, PPP2R5A, RAC2, ADCY2, CHRNA3, CCNF, ADCK2, ATF4, ATXN2L, CETN3, FMO2,
QTMAN, ADAMTS7, EVA1B

Gene set: CPC013 A549 24H-BRD-K19181733-10.0
